Organism: Homo sapiens
Source: Enrichr library LINCS L1000 Chem Pert
Set type: genes differentially expressed after treatment with a drug or compound
Resource: https://clue.io/

Up-regulated or higher (45):
- ANXA3 (annexin A3)
- ARID5B (AT-rich interaction domain 5B)
- AUTS2 (activator of transcription and developmental regulator AUTS2)
- BAMBI (BMP and activin membrane bound inhibitor)
- CDKN1C (cyclin dependent kinase inhibitor 1C)
- CDKN2A (cyclin dependent kinase inhibitor 2A)
- CFLAR (CASP8 and FADD like apoptosis regulator)
- COBL (cordon-bleu WH2 repeat protein)
- CST7 (cystatin F)
- CX3CL1 (C-X3-C motif chemokine ligand 1)
- DEPTOR (DEP domain containing MTOR interacting protein)
- DLK1 (delta like non-canonical Notch ligand 1)
- EFHD1 (EF-hand domain family member D1)
- EGF (epidermal growth factor)
- EPCAM (epithelial cell adhesion molecule)
- FABP4 (fatty acid binding protein 4)
- FGFR2 (fibroblast growth factor receptor 2)
- GPC1 (glypican 1)
- GPRC5A (G protein-coupled receptor class C group 5 member A)
- GSN (gelsolin)
- HLA-DQA1 (major histocompatibility complex, class II, DQ alpha 1)
- ICAM1 (intercellular adhesion molecule 1)
- IGHM (immunoglobulin heavy constant mu)
- IL32 (interleukin 32)
- INPP4B (inositol polyphosphate-4-phosphatase type II B)
- ISG20 (interferon stimulated exonuclease gene 20)
- JCHAIN (joining chain of multimeric IgA and IgM)
- KRT23 (keratin 23)
- KRT7 (keratin 7)
- LCN2 (lipocalin 2)
- MUC1 (mucin 1, cell surface associated)
- NDRG2 (NDRG family member 2)
- NUPR1 (nuclear protein 1, transcriptional regulator)
- PCK2 (phosphoenolpyruvate carboxykinase 2, mitochondrial)
- PKIG (cAMP-dependent protein kinase inhibitor gamma)
- PROM1 (prominin 1)
- RHOB (ras homolog family member B)
- SCUBE2 (signal peptide, CUB domain and EGF like domain containing 2)
- SNX11 (sorting nexin 11)
- STK26 (serine/threonine kinase 26)
- TACSTD2 (tumor associated calcium signal transducer 2)
- TNFSF10 (TNF superfamily member 10)
- TPD52L1 (TPD52 like 1)
- VTCN1 (V-set domain containing T cell activation inhibitor 1)
- WFDC1 (WAP four-disulfide core domain 1)

Down-regulated or lower (35):
- HBEGF (heparin binding EGF like growth factor)
- PCDH9 (protocadherin 9)
- TLR4 (toll like receptor 4)
- GCLM (glutamate-cysteine ligase modifier subunit)
- CCND1 (cyclin D1)
- PRNP (prion protein (Kanno blood group))
- CD1E (CD1e molecule)
- DPYD (dihydropyrimidine dehydrogenase)
- RAI14 (retinoic acid induced 14)
- ZBTB20 (zinc finger and BTB domain containing 20)
- PTX3 (pentraxin 3)
- IGFBP6 (insulin like growth factor binding protein 6)
- PBX3 (PBX homeobox 3)
- RCBTB2 (RCC1 and BTB domain containing protein 2)
- ADGRG2 (adhesion G protein-coupled receptor G2)
- PCNA (proliferating cell nuclear antigen)
- STEAP3 (STEAP3 metalloreductase)
- ADORA2B (adenosine A2b receptor)
- GLRX (glutaredoxin)
- ITGB5 (integrin subunit beta 5)
- KCTD12 (potassium channel tetramerization domain containing 12)
- TM4SF1 (transmembrane 4 L six family member 1)
- FOSL1 (FOS like 1, AP-1 transcription factor subunit)
- VCAN (versican)
- ALDH1A2 (aldehyde dehydrogenase 1 family member A2)
- NRP1 (neuropilin 1)
- NT5E (5'-nucleotidase ecto)
- CD40 (CD40 molecule)
- FLRT2 (fibronectin leucine rich transmembrane protein 2)
- CHI3L1 (chitinase 3 like 1)
- FABP5 (fatty acid binding protein 5)
- SLC16A3 (solute carrier family 16 member 3)
- FJX1 (four-jointed box kinase 1)
- UBE2S (ubiquitin conjugating enzyme E2 S)
- LPAR1 (lysophosphatidic acid receptor 1)

Gene list: LJP005 HA1E 24H-trametinib-0.37
